aminoglutethimide-7463
Homo sapiens, Harmonizome dataset CMAP Signatures of Differentially Expressed Genes for Small Molecules

Set type: small molecule perturbation
Association: gene-small molecule associations by differential expression of gene following small molecule perturbation
Measurement: gene expression by microarray

Increased expression (99):
ALDOB, IFI6, SNAI2, RBM12, CDKAL1, PASK, OGFOD2, NR4A1, VAMP1, CD70, IKBKE, KAZALD1, SEMA3F, KLRG1, SAMD4A, RNF2, APOE, ZNF428, HOXD1, CC2D1A, RIPOR1, R3HDM1, KCNS1, TMC7, MERTK,
NPAS2, HLA-DPA1, BCL11A, ZC3H7B, CDC14A, SKAP1, SOX15, FLJ22184, SMAD3, C5AR2, SEMA6A, CXCR4, LAMB1, ATAD2B, ARNT, TK2, CD83, CBFA2T2, RNFT2, SLC66A1, TDRD3, NCOR2, ARHGEF11, NRSN2, GPRASP1,
TFPI2, RGS12, SIRT3, PTN, WDR25, TOP3B, HCN2, TIAM1, ELN, PPP2R5B, GSPT1, MAGEA3, ISG20, ZNF771, AP1S2, ACBD4, TMC6, LPIN1, SLC10A1, RELB, EGFL7, IQCK, PRKAR1B, KANSL3, THBS3,
DOCK6, A1CF, ZNF75D, GLP1R, EPHA1, GID4, PDCD6, KRT8, IGHG1, ART1, ITPR3, TAF13, NOD1, DOC2A, VPS37A, RREB1, SHFL, PRAMEF11, ZBED1, HLA-C, TTC38, KLF7, ALPK1, TREX1

Decreased expression (97):
- ALDH1B1 (aldehyde dehydrogenase 1 family member B1)
- AMFR (autocrine motility factor receptor)
- ANXA2P3 (annexin A2 pseudogene 3)
- ARF5 (ARF GTPase 5)
- ATAD3A (ATPase family AAA domain containing 3A)
- BAGE (B melanoma antigen)
- BCL9 (BCL9 transcription coactivator)
- BMAL2 (basic helix-loop-helix ARNT like 2)
- BRAF (B-Raf proto-oncogene, serine/threonine kinase)
- C1orf115 (chromosome 1 open reading frame 115)
- C1orf159 (chromosome 1 open reading frame 159)
- C9orf40 (chromosome 9 open reading frame 40)
- CASZ1 (castor zinc finger 1)
- CCDC88C (coiled-coil and HOOK domain protein 88C)
- CDK3 (cyclin dependent kinase 3)
- CHKB (choline kinase beta)
- CIDEC (cell death inducing DFFA like effector c)
- CLSPN (claspin)
- DEAF1 (DEAF1 transcription factor)
- DGKD (diacylglycerol kinase delta)
- DHRS2 (dehydrogenase/reductase 2)
- DNAJA4 (DnaJ heat shock protein family (Hsp40) member A4)
- EDAR (ectodysplasin A receptor)
- ELMO3 (engulfment and cell motility 3)
- ERCC4 (ERCC excision repair 4, endonuclease catalytic subunit)
- ERN2 (endoplasmic reticulum to nucleus signaling 2)
- FAM114A2 (family with sequence similarity 114 member A2)
- FAM222B (family with sequence similarity 222 member B)
- FANCC (FA complementation group C)
- FBXO31 (F-box protein 31)
- FEM1C (fem-1 homolog C)
- FKBP5 (FKBP prolyl isomerase 5)
- FUT1 (fucosyltransferase 1 (H blood group))
- GLCE (glucuronic acid epimerase)
- GLI3 (GLI family zinc finger 3)
- H2AC18 (H2A clustered histone 18)
- HPN (hepsin)
- HTRA1 (HtrA serine peptidase 1)
- IFT70A (intraflagellar transport 70A)
- KDM7A (lysine demethylase 7A)
- KMT5A (lysine methyltransferase 5A)
- LHPP (phospholysine phosphohistidine inorganic pyrophosphate phosphatase)
- LHX1 (LIM homeobox 1)
- LIG4 (DNA ligase 4)
- LRFN3 (leucine rich repeat and fibronectin type III domain containing 3)
- LTBP2 (latent transforming growth factor beta binding protein 2)
- MAPK12 (mitogen-activated protein kinase 12)
- MBNL3 (muscleblind like splicing regulator 3)
- METTL25B (methyltransferase like 25B)
- N4BP3 (NEDD4 binding protein 3)
- NDE1 (nudE neurodevelopment protein 1)
- NPL (N-acetylneuraminate pyruvate lyase)
- NRGN (neurogranin)
- NUS1P3 (NUS1 pseudogene 3)
- ODF2 (outer dense fiber of sperm tails 2)
- OSGEPL1 (O-sialoglycoprotein endopeptidase like 1)
- PCSK7 (proprotein convertase subtilisin/kexin type 7)
- PCYT2 (phosphate cytidylyltransferase 2, ethanolamine)
- PDLIM2 (PDZ and LIM domain 2)
- PHKG2 (phosphorylase kinase catalytic subunit gamma 2)
- PIK3R2 (phosphoinositide-3-kinase regulatory subunit 2)
- PLEKHO1 (pleckstrin homology domain containing O1)
- PRICKLE3 (prickle planar cell polarity protein 3)
- PRRG2 (proline rich and Gla domain 2)
- PTPRU (protein tyrosine phosphatase receptor type U)
- RECQL4 (RecQ like helicase 4)
- RGS17 (regulator of G protein signaling 17)
- RIPK4 (receptor interacting serine/threonine kinase 4)
- RNF170 (ring finger protein 170)
- RNF25 (ring finger protein 25)
- SETD1A (SET domain containing 1A, histone lysine methyltransferase)
- SLC35F5 (solute carrier family 35 member F5)
- SLCO4A1 (solute carrier organic anion transporter family member 4A1)
- SMA4
- SPINK4 (serine peptidase inhibitor Kazal type 4)
- STAG3 (STAG3 cohesin complex component)
- STAG3L4 (STAG3 cohesin complex component like 4 (pseudogene))
- SULT2B1 (sulfotransferase family 2B member 1)
- SUPT3H (SPT3 homolog, SAGA and STAGA complex component)
- TEAD3 (TEA domain transcription factor 3)
- TEX264 (testis expressed 264, ER-phagy receptor)
- TMEM254 (transmembrane protein 254)
- TMPRSS4 (transmembrane serine protease 4)
- TMSB15A (thymosin beta 15A)
- TPCN1 (two pore segment channel 1)
- TRMT2A (tRNA methyltransferase 2A)
- TWF2 (twinfilin actin binding protein 2)
- USB1 (U6 snRNA biogenesis phosphodiesterase 1)
- VAV1 (vav guanine nucleotide exchange factor 1)
- VEGFC (vascular endothelial growth factor C)
- ZBED8 (zinc finger BED-type containing 8)
- ZNF219 (zinc finger protein 219)
- ZNF23 (zinc finger protein 23)
- ZNF276 (zinc finger protein 276)
- ZNF510 (zinc finger protein 510)
- ZNF668 (zinc finger protein 668)
- ZNRD2 (zinc ribbon domain containing 2)
